Organism: Homo sapiens
Source: Enrichr library RummaGEO DrugPerturbations 2025
Set type: genes differentially expressed after treatment with a drug or compound
Resource: https://rummageo.com/

Up-regulated or higher (927):
AGO4, CEMIP2, TRNP1, PCDHB6, UNC93A, PRMT2, RAB3GAP1, MAPK1IP1L, ZNF84, DNASE1L1, LRRC3, TRAM1, MXI1, RAB6B, HOXB9, ZMAT1, COL18A1, TMEM70, PLEKHB2, VPS18, ZBTB4, SCN8A, UGCG, ZNF608, PLD5,
TRAPPC1, SRD5A3, EVC, IMPA1, TWIST2, PROS1, RNF38, DUSP16, FN1, TM2D1, SMCR8, RHOB, APBB1, GZF1, SYNJ2, PMFBP1, HNF1B, CHST10, FAM124A, MRC2, MAP4K5, CHMP5, P3H1, PMAIP1, RARRES2,
TMEM44, TIMD4, KIF21B, ERO1B, ULBP1, MX2, PLEKHM3, MGLL, RNF31, CLTRN, RHOU, PCSK1N, NBEAL1, VPS11, GASK1B, FBXL20, RIGI, GBP1, ZSCAN22, STON2, GRB14, ATXN7L1, ZNF730, PRKAA2, TANC1,
ADAMTS13, SMIM10, EGFR, RPH3AL, SRC, PPFIBP1, MSRB3, SYCP2, RTL5, BAZ2B, AKAP6, ABCC4, SNX6, TBK1, IGF2R, ZNF557, EFEMP1, CASP7, VIM, EN2, TMEM59L, TERF1, TCF24, PCDHA4, CPQ,
ZNF667, SMIM10L2B, PLEKHA4, DNAH11, DNAJB5, GRK3, TP53I11, ADGRD1, ARHGAP5, ZNF287, PTGS2, OSGEPL1, RND3, GPSM3, CDKL1, NBPF15, IFNAR2, SLC7A7, LGSN, OSTM1, ARHGAP44, NAV2, BORCS6, GNS, CXorf38,
STX8, PARP14, ZMYM3, SOX4, PI4KA, ANKRD13C, ABHD4, FLNC, PGBD5, RASSF6, LRP10, PON2, TTYH3, TBCEL, DCBLD2, CPNE7, SEC61G, C1orf216, RCN3, MARCHF7, MAP10, HLA-DRB1, SMIM14, PTAR1, ECHDC2,
KIRREL1, PGAP1, C1D, SP9, GAA, RNF138, BTG3, RAB2B, SP140L, GNAI1, ITPR1, PTPN14, SH3TC1, ARSD, VPS35L, BPHL, DENND5A, ZNF471, SAMD9, CDC73, FGF5, DTX3L, UBE2M, CSPP1, DAZAP2,
CTSO, BMP8B, STYX, ZBTB10, WARS1, DMRTA1, BAZ1A, DPY19L1, SORL1, ANTXR2, DNAJC12, AKAP9, PPP1R14A, HOMEZ, STX12, PTPRE, MAGED4, MYH10, EXOC4, GSDME, PKIA, C12orf75, ZBED8L, GPR137B, MCAM,
CYFIP2, CYBA, CLDN3, GNPTG, LIAT1, ZNF286A, ISL2, SYT1, NALF2, DOK4, UBAP1, HPSE, ZNF597, KIFAP3, EDEM2, ADCY9, TRPC1, TMOD2, RAB9B, ADAP2, SULT1E1, DTNA, CNKSR3, ARFGEF1, SYNE1,
ZEB1, MSI2, RTL3, ZNF462, DGKH, JAK1, BTBD19, ZFYVE16, RNF157, FAM120B, SLC6A12, ANXA4, RABEP1, TXNDC16, TRPC4AP, INTS6L, POU4F1, PALM, DTX3, DUSP3, LIMA1, AFF4, SPATA6, DLX6, MBIP,
TOGARAM1, PIK3C3, PHYKPL, NRK, PIGL, ZC3H6, HTR3A, STK32A, SLX4IP, PLOD2, ACADVL, C6orf120, GALT, RPE65, SPANXN3, RASL10A, MAST2, PNRC1, LPIN2, NABP1, CNNM1, SMG6, MSI1, DDAH1, MARCKSL1,
RABGGTA, ART5, CDC42SE2, FRMD5, HOXA10, SETDB1, SFXN3, BCL11A, DOCK1, PPP1R12A, HS1BP3, RPL9, ABR, LMBR1L, FABP6, RASAL2, ANKDD1B, DCTN2, FAM78B, TRPV1, LLGL1, NR5A2, KDM5C, WASHC4, ADPRM,
ATP6V1C1, PIK3AP1, ZFYVE26, KHDRBS3, PALM2AKAP2, RASSF10, RIN2, PRR5L, UST, RAB40B, ELOC, SLC22A17, SLC5A4, MPP7, GSKIP, TLL1, RNF212, PCDHA13, RASGRF2, ATL1, VSTM2L, UBR5, MAGEC3, PLCB1, DRC11,
MXD4, ASXL1, FOXP1, MIER1, MEIOC, GPC2, CITED2, ACD, C1GALT1, PCDHB8, ARHGAP9, ATG14, SOS2, CFLAR, GLRB, NATD1, MMP11, NBPF10, CDK4, CPEB2, HELZ2, TUB, PCDHB3, PDE4A, ZNF18,
NDEL1, PRKAB2, BCAS3, SH3PXD2B, OTUD7B, ZC2HC1A, ATF7, TMEM106B, NID1, MVP, PABIR1, NMT2, RAB2A, BEND7, SLC25A16, ELOVL4, CTC1, MIDN, DSG2, PITPNM3, ZPLD1, ACSM5, ZKSCAN1, H2BC9, TEP1,
TIA1, DNAJB4, RHOBTB1, DNAH5, HIPK2, HEATR5A, ZFAT, FBN1, KRTAP5-1, AGPAT4, KCTD12, TLCD5, MMP24, CDH17, HECW1, NTAQ1, TFPI, TXNDC12, CCPG1, XKR5, KCNH1, CCDC92B, STX2, XCL1, THEMIS2,
FNTA, ODAD2, CGNL1, DLX5, CFH, TXNRD2, BDNF, LZTS3, ACVRL1, FOXD3, CC2D2A, ACAD10, FAM43B, PCMTD1, MXRA7, ZIK1, ATM, WDR81, ALDH2, ABRAXAS1, RCOR3, SNX16, LY96, ZNFX1, CHD7,
GLMP, ACBD5, EEF1A2, ATXN3, SLC16A7, TTLL2, NEK6, ZNF626, LIMD2, SNAI2, PMP2, PCDHA6, LRRN4, ADTRP, UBE2W, PRKACB, SEMA3E, TMEM245, KBTBD11, BMPR2, CAMTA1, ATP8B2, MOSPD1, PPP4R4, ARID5B,
RASSF2, FIGN, PPIP5K2, OLFML2A, F8A1, SSBP3, MARCKS, BCOR, ALPL, GPBP1L1, MAGED4B, CYB5B, DYNLRB1, GRIK4, STAT2, DISP3, SPESP1, SHC2, RAB18, RAB30, CEP170, ANKFY1, ZFHX4, LRCH2, ZFAND1,
VCAN, COPS5, ZYG11B, TTBK2, FLRT3, AZIN1, GSPT2, ATF7IP2, NCOA2, APAF1, RBM7, SEMA6C, EGFL7, DCAF7, MOXD1, ZNF713, RHOBTB3, SULT4A1, FERMT2, ABCB4, CD24, TMT1B, SLC41A2, SMAD9, PMP22,
FAM171A1, EPS15, PRORP, CHIC1, PAWR, VOPP1, PDK4, TMSB10, FNDC4, PAFAH1B1, USP9X, DVL2, ZBTB44, MEX3B, NAV3, STXBP1, TINF2, SEC23A, RPL17-C18orf32, SLC44A5, PCDHA3, SYT3, SGK3, AHNAK2, MZF1,
SPAG7, CCDC85A, HABP4, ACVR1, IL17RB, SHOC1, EFR3A, MSX2, HSD17B4, HELZ, MAP2K4, MYO1E, TOM1L2, SOS1, BRD3, OXA1L, SH3BP2, SLC2A13, MIMS2, CFAP251, GNAZ, KDM7A, MITF, DAD1, ABL2,
HECTD3, GIT2, AKR1E2, DIXDC1, TBC1D3D, DUSP8, PGRMC2, POGZ, MIGA1, CPM, ARHGAP25, TUT4, BAMBI, PAPSS1, VAMP5, PELI1, CTNS, TUBB4A, NOVA1, CC2D1B, WDR11, NRG1, KANSL1L, UBD, GBP2,
SH3GLB1, NRSN2, FAM177A1, LNX1, EPG5, DYNLT3, CDK6, PRKG2, RHOQ, TRAPPC6B, DDHD2, FLCN, PUM1, MYLK, BTN3A2, PDGFC, KCNG1, IL31RA, NUDT7, CCDC14, CTNNA1, SNTA1, DENND5B, ZSWIM6, SYNPO,
PIK3IP1, TGFB2, RPL7, MCRIP1, AGTPBP1, DCUN1D4, CT83, HEATR6, ZBTB38, IL10RA, NIPAL3, CRTAC1, FIGNL2, TRAK2, FXR2, GLS2, GULP1, TTC5, CD109, STARD9, LDB2, ZBTB5, RBMS3, PCED1B, TTC7B,
MAFB, F2R, GGT7, NKIRAS2, TRIO, AIDA, LZTR1, GAB2, SKIC3, TAPBP, BBS9, MIA3, MAP1LC3C, PIP4K2C, HOXC10, TMEM260, SMPD1, CREBRF, ENPEP, SLIT2, SHH, CAMSAP1, SIDT2, YTHDF3, NKX2-1,
STARD5, TENT5A, SH3BGRL, SDC4, CFL2, SETX, CGREF1, TGFBR2, AOAH, EFCAB14, ZNF382, MYOM2, DLGAP4, EFNA1, RECK, FOXL1, ST3GAL3, TRIP11, C14orf119, GNG12, SLC25A29, HFE, PDE1C, GDPD5, KIDINS220,
RBPMS, ALG6, SCAND1, PPP2R5B, IGDCC4, H2BW2, SLC22A3, H2AC6, RASSF9, GABRB3, TPGS2, ZNF532, MYCBP2, UNC13B, VCPIP1, BTG2, CERS6, TMEM131L, USP24, ALAD, ZNF680, PCDHGA8, KIF12, CD99L2, RRM2B,
PJA2, VASH2, DDX24, SLFN12, BDH2, JCAD, SRGAP2B, HOXB13, BACE1, FNIP1, CRCT1, CD70, MBD5, GABRR1, VAT1, UTRN, POTEF, HYI, LPAR4, SPTSSA, LYST, INPPL1, GMNN, DENND2A, SEMA5B,
MTURN, FCGRT, NCOR1, EHD2, DSG1, UBE2H, DOCK7, CUX1, SLC7A2, MEX3A, NAA30, RNASEK, BNC2, TOX4, FAM184B, NSMCE3, MDFIC, PRDM4, DPYSL3, PLSCR3, NALF1, ZZEF1, OPTN, POU6F1, DNAI4,
SLC6A14, ZNF708, ARSA, LEPROT, SAMD4A, EN1, GUCY1B1, TMEM179, LOXL2, PHF20, GSTT1, GLIS3, KIF20B, CHFR, RCAN3, PCDHA12, ZNF273, DOC2B, PIKFYVE, MID1IP1, ITGB1, OS9, EVL, DAPK1, XAGE1A,
KLF7, TIMP2, KLRG2, SRPX, SBSPON, TMEM170B, SGCB, USP25, RAP1GAP2, CHD6, GARNL3, RASL11B, STAT6, ZNF528, STRN3, RGPD1, NFRKB, STAM2, FAXC, ZFHX2, SDCBP, DDX52, UHMK1, KRABD2, SLC46A3,
CTSF, ZSCAN30, ARHGAP42, AJUBA, ISM2, GLI3, DSCAML1, TNRC6C, RASA4, CIMAP1C, TM4SF18, OXTR, C5orf24, TSPAN31, KDM6B, ANKRD13A, MLLT3, CREB5, DIP2A, VPS50, SPMIP4, PRKRIP1, COPZ2, BHMT2, CDH24,
DNAJC22, ZHX2, CHURC1, ERAP1, RPGR, ATP10A, GPSM1, GABARAP, NXN, MAGEB2, NBEA, GJB7, TMEM233, CLEC11A, EREG, KITLG, CASD1, RNF11, PEX6, SERINC3, RAB3B, ABCB1, RNF122, MYO1B, IRF8,
CHD8, DSTYK, ZBTB46, PCDHA2, GRN, ZFYVE1, PHETA2, TRIM5, GALNT18, TRIM21, BEX4, SYNRG, PLXNB3, DOP1B, ESYT1, DNAJC16, AK4, PROCR, SELENBP1, ZNF280A, RO60, USP30, MDK, DNAAF9, ALPK3,
C21orf91, ZNF610, USP22, ZNF585B, KATNAL1, IBSP, HOOK3, NME5, BGN, IRF7, MAN2B1, PTPN13, EIF4E3, FAM171A2, TAF9B, NKX2-2, HNF4G, MPND, H2AC19, DYNC2H1, BASP1, TTC19, ARL4D, XPR1, VPS26B,
DIP2C, RB1CC1, PIP4K2A, GALC, CXADR, RGS9BP, DDX43, PRICKLE1, ATG2B, CELF2, EGFLAM, SLC6A11, TTC3, DIRAS1, SGSM2, KLF13, STAU2, ST3GAL2, VSIG2, ORC4, NCSTN, CAMK2D, ADAMTSL3, FNDC3A, CAPN5,
DZIP1, GSG1

Down-regulated or lower (833):
AAGAB, AAMP, ABCD1, ABCF3, ABCG1, ABHD10, ABLIM3, ACBD6, ACO2, ACOXL, ACP7, ACSL1, ACTL6A, ADAM10, ADAMTS12, ADAMTS17, ADCK2, ADGRF5, ADGRG1, ADGRL2, ADNP2, AFAP1, AFG3L2, AGAP1, AGO2,
AHCYL1, AHSA1, AIF1L, AIFM2, AKAP8, AKIRIN1, AKR1B1, AKR1C3, AKT1S1, AKT2, ALAS1, ALDH16A1, ALDH1A3, ALDH1L1, ALDH3A2, ALX1, AMIGO1, ANAPC16, ANGPT1, ANKRD13B, ANKRD54, ANKRD9, ANO1, ANPEP, ANXA11,
ANXA7, ANXA8L1, AP1S1, API5, APIP, APOBEC3B, ARAP3, AREL1, ARF1, ARHGAP10, ARHGAP27, ARHGAP39, ARHGDIB, ARHGEF1, ARHGEF16, ARHGEF19, ARL17B, ARPC5L, ARPIN-AP3S2, ASAP2, ASB13, ATOX1, ATP1A4, ATP5F1C, ATP5MC3,
ATP5ME, ATP5PB, AUP1, BAG3, BAG5, BARX2, BATF, BAX, BCAR3, BCL2L12, BDH1, BHLHE41, BID, BMS1, BNIP1, BOLA2-SMG1P6, BRD4, BRIX1, BSCL2, C12orf57, C19orf53, C1orf174, C1QTNF1, C1QTNF6, C6orf15,
C8orf82, CACNG6, CACNG8, CACYBP, CALB2, CALM2, CAMK2G, CAPN1, CBR1, CBX3, CCDC33, CCDC47, CCDC9B, CCNE1, CCNI, CCT4, CCZ1B, CD2BP2, CD99, CDC123, CDC42BPB, CDC42EP1, CEBPB, CENPN, CENPW,
CETN2, CHCHD1, CHD4, CHRAC1, CHST11, CIAO2A, CIPC, CLASRP, CLCN2, CLEC2L, CLIC1, CLMB, CLNS1A, CLPTM1L, CLTB, CMAS, CMSS1, CNDP2, CNOT3, CNRIP1, COA1, COA8, COLEC12, COMMD5, COMTD1,
COPE, COPZ1, COQ3, CORO6, COX6B1, COX6C, COX7A2, COX7B, COX7B2, COX7C, CPAMD8, CPOX, CPSF1, CPTP, CSAG1, CSAG2, CSAG3, CSDE1, CSGALNACT1, CSNK1E, CSTB, CTDSPL, CTNNB1, CTSV, CUL1,
CUL3, CYB561, CYFIP1, CYP27C1, DAG1, DAZAP1, DBNDD2, DCAF13, DCAF8L2, DCTD, DCTPP1, DDX11, DDX46, DDX49, DEDD2, DERL1, DGAT1, DGKZ, DHFR, DHPS, DHTKD1, DLG5, DMD, DMWD, DNAJB1,
DNAJC15, DNAJC19, DNAJC21, DNAJC9, DNPEP, DOK3, DROSHA, DTX4, DUSP4, DYRK4, EDEM1, EEF1AKMT4, EEF1D, EIF2B2, EIF2B5, EIF3D, EIF3H, EIF3L, EIF3M, EIF4G1, EIF5, EIF5A2, ELF5, ELP4, EMC2,
EMG1, EML6, EMP2, ENSA, ENY2, EP300, EPHB6, ERAP2, ERCC6, ERMP1, ESD, ESX1, ETFA, ETHE1, EVPL, EXOSC4, EXOSC7, EXOSC8, EXOSC9, EXT2, EZR, F12, F8A2, F8A3, FAF2,
FAM107B, FAM170A, FAM174B, FAM32A, FARP2, FARSB, FBH1, FBLN1, FBP1, FBRS, FBXL16, FBXL19, FBXL6, FBXO2, FBXO22, FBXO27, FBXO41, FBXO45, FBXW9, FCF1, FEN1, FGF12, FGF19, FHDC1, FKBP4,
FOXI1, FURIN, FUT3, FUT9, GADD45GIP1, GALNT1, GALNT14, GALNT17, GATA3, GCLC, GCLM, GDI2, GDPD3, GET3, GFUS, GGA1, GGCT, GHITM, GINS2, GINS4, GIPC1, GJA5, GJB3, GLYR1, GMPPB,
GNAO1, GNG11, GOLPH3, GPNMB, GRAMD2A, GRK2, GRWD1, GSK3A, GSTM3, GTF2H1, GTF3C1, GTPBP4, H3-3B, HACL2, HAT1, HDLBP, HEBP2, HEXIM1, HGH1, HNRNPF, HNRNPL, HNRNPUL2, HOMER3, HOOK2, HPS5,
HRNR, HSF1, HSP90AA1, HSP90AB1, HSPA14, HSPBP1, HSPE1, HTATIP2, HTATSF1, ICE2, IFT54, IFT57, IGF2BP1, IGFBP4, IL18R1, IL4R, ILF3, ILKAP, IMMP1L, IREB2, IRS2, IRX3, ITGA6, ITGBL1, ITPK1,
JOSD1, KAT8, KCNN4, KDELR1, KIF7, KLC3, KNOP1, KRT5, KRT6B, KXD1, LAMA4, LARP4B, LARP7, LEMD2, LIF, LIMCH1, LOXL1, LPCAT2, LRIG1, LRP5, LRRC14, LRRC34, LRRFIP1, LSM14A, LSM2,
LSM3, LSM4, LTBP3, LYPD3, LYRM1, MACROH2A1, MAF1, MAGEA1, MAGEA12, MAGEA2, MAGEA2B, MAGEA4, MAGEA6, MAGEA9, MAGEA9B, MAGEB16, MAGEC1, MAGOHB, MAML1, MANEAL, MAPK13, MARK3, MAZ, MBOAT7, MCF2L,
MCM10, MCM3, MCM5, MCUR1, MEA1, MED10, MED12, METAP1, MGST1, MKRN3, MLF2, MLST8, MOCOS, MPST, MRM1, MRPL13, MRPL20, MRPL36, MRPL44, MRPL49, MRPL51, MRPL58, MRPS15, MRPS16, MRPS18A,
MRPS34, MRS2, MSH6, MSL3B, MTARC1, MTCH1, MTCH2, MTDH, MTERF3, MTIF2, MTX2, MYEOV, MYO19, NABP2, NACC1, NAPRT, NCCRP1, NCKAP1, NDUFA1, NDUFA10, NDUFA12, NDUFA13, NDUFA6, NDUFAB1, NDUFB9,
NDUFC1, NDUFC2, NDUFS3, NDUFS5, NDUFS6, NDUFV2, NECTIN2, NEFH, NFE2L3, NHERF1, NHP2, NHSL1, NHSL3, NIT2, NLRP2, NOC2L, NOL12, NOM1, NOP16, NOTCH3, NPAS2, NR0B1, NR1H2, NR1H3, NRARP,
NRBF2, NSUN2, NT5DC2, NUCB1, NUDCD1, NUDT5, NUP50, NXT2, OAZ1, OLA1, P2RY2, PACSIN3, PAGR1, PAIP1, PALD1, PAQR4, PAQR7, PARG, PARL, PARM1, PASD1, PCDH20, PCTP, PCYT1A, PDCD5,
PDCD6, PDIA3, PDIA6, PDPK1, PEAR1, PEBP1, PES1, PFDN6, PHF5A, PHGDH, PHTF1, PICK1, PIH1D1, PIK3C2B, PIR, PITRM1, PKM, PKP2, PKP3, PLCXD1, PLEKHG6, PLPP2, PLTP, PMEPA1, PNKP,
PODXL, POLDIP3, POLR1D, POLR2F, POLR2H, POLR2I, POLR2K, POMGNT2, PPA1, PPARG, PPIA, PPIB, PPIF, PPP1CA, PPP1R13L, PPP1R14B, PPP1R16A, PPP2R2C, PPP2R5C, PPP4R1, PPP4R3C, PPP5C, PPP6R1, PPP6R2, PPT2,
PRDX2, PRDX5, PREB, PRELID1, PRKCA, PRKCG, PRKCQ, PRMT1, PROSER2, PRPF3, PRPF38B, PRPS2, PRR15, PRXL2A, PSMA1, PSMA2, PSMA4, PSMA5, PSMB1, PSMC2, PSMC3, PSMC4, PSMD11, PSMD13, PSMD2,
PTDSS1, PTGR1, PTP4A2, PTPMT1, PTRH2, PUF60, PYCR2, PYCR3, PYDC1, RAB34, RAB8A, RABEP2, RAD21, RAD23A, RANGAP1, RBFA, RBM17, RECQL4, RER1, REXO2, RFC4, RFPL4B, RFT1, RFXANK, RHPN1,
RIPK2, RNASE3, RNASEH1, RNPS1, RORB, RPL35A, RPL39L, RPL8, RPP38, RPS11, RPS12, RPS19BP1, RPS24, RRP36, RRP7A, RSL24D1, RTCB, RTKN, RUSF1, S1PR3, SAAL1, SACK1H, SAE1, SAMHD1, SAP18,
SBF1, SCRIB, SDC1, SDHB, SEC11A, SEC13, SEC24C, SEH1L, SEM1, SEMA5A, SEMG1, SEPHS2, SERPINH1, SESTD1, SETD1A, SF1, SF3A3, SFRP1, SGMS1, SH2D4A, SH3RF3, SH3TC2, SHISA9, SIM2, SIRPG,
SIX2, SKIC8, SLBP, SLC12A7, SLC1A3, SLC1A5, SLC1A6, SLC20A1, SLC25A12, SLC25A32, SLC25A5, SLC27A2, SLC35E1, SLC39A4, SLC39A7, SLC45A3, SLC45A4, SLC52A2, SLC5A6, SLCO3A1, SLIRP, SLITRK1, SMARCD2, SMG9, SMIM29,
SMIM7, SNRPA1, SNRPD2, SNRPD3, SNRPN, SNU13, SNW1, SORCS2, SOX13, SOX15, SP6, SPCS1, SPCS2, SPINT2, SPNS2, SPTSSB, SRGN, SRMS, SSU72, ST3GAL1, STAP2, STIP1, STK24, STK39, STN1,
STRA6, SUCLA2, SUGP1, SULF2, SUN2, SUV39H2, SVEP1, SWSAP1, SYMPK, TAF2, TALDO1, TANK, TAOK2, TATDN1, TBC1D10B, TBC1D22A, TBX6, TCF20, TCF7, TDRD15, TECR, TEN1, TENT4A, TFAP2C, TFDP1,
TFG, TGFA, TGM2, THAP12, THEM6, TIMM21, TIMM23, TINAGL1, TIRAP, TLE5, TMA7, TMED10, TMED3, TMED4, TMEM14A, TMEM171, TMEM184B, TMEM254, TMEM259, TNFRSF11A, TNFRSF21, TNK2, TNPO2, TOMM22, TOMM6,
TOR3A, TOR4A, TPT1, TRAPPC3, TRERF1, TRIM11, TRIM29, TRIM44, TRIR, TRMT10C, TRMT112, TRMU, TRPA1, TRPV6, TSG101, TSPAN14, TSPAN15, TSPAN17, TSPYL1, TTC7A, TTLL12, TWF2, TXLNA, TXN2, TXNL4A,
U2AF2, UBA52, UBASH3B, UBE2A, UBE2F, UBE2I, UBE3C, UBL4A, UBQLN4, UCHL1, UFD1, UGT1A10, UGT1A3, UGT1A4, UGT1A6, UPF2, UQCR10, UQCRB, UQCRFS1, URI1, USF2, USP13, USP14, USP5, USP6NL,
USP7, VANGL1, VASP, VCX, VCX3A, VCX3B, VDAC1, VGLL1, VPS28, VSTM1, VTA1, WDR83OS, WDR90, WRAP73, WWP1, XKRX, XPO6, XRCC2, XRCC6, YKT6, ZBED4, ZBTB12, ZDHHC3, ZFTRAF1, ZMYND11,
ZNF180, ZNF239, ZNF592, ZNF623, ZNF7, ZNF707, ZNF90, ZNG1C

Set: GSE193258,GSE193259 5 V 4 OSIMERTINIB HUMAN
Study: GSE193258, GSE193259
